Perturb_2748_KO_STING1_SRP358852
Homo sapiens, Harmonizome dataset PerturbAtlas Signatures of Differentially Expressed Genes for Gene Perturbations

KO perturbation targeting STING1 in breast cancer cell SUM159PT cell line (Study accession: SRP358852) (PerturbAtlas)

Set type: gene perturbation
Association: gene-gene perturbation associations by differential expression of gene A following perturbation of gene B
Measurement: gene expression by RNA-seq

Increased expression (100):
GPNMB, SLC44A2, S100A4, TSC22D1, FBLN1, FBLN5, TGFBI, VSTM2L, PDZD2, CNTNAP2, KRT75, FN1, HMGB1, UPF3A, NPR3, CYP4B1, CCDC80, OLFML2A, SDC2, DGKH, MID1IP1, AKR1C2, AKR1C3, SEMA3C, C3,
KDR, STAC2, MRC2, RPL21, COL3A1, SLC9D1, PDS5B, GAS6, CDC16, FRAS1, CHAMP1, ADAMTS7, CDH6, MEGF6, CUL4A, CRYAB, ELF1, COL4A4, ADGRG2, CADPS2, ISLR, TMSB4X, DNAJC15, FAM20C, MCAM,
BTNL9, S100A10, ZNF704, ZC3H13, MLIP, MAOA, LAMB2, RASA3, ADGRL3, RTN1, SLC25A30, TUBA1A, EEF1A2, TP63, PROS1, F10, NEURL1B, LCP1, MXD4, GTF3A, COL5A3, LAMP1, PARP4, TFDP1, PRXL2A,
CDON, PIK3R3, PIK3R1, AKAP11, FOXO1, NXT2, LAMC1, COL6A1, ARHGEF16, TIMP2, APOE, SUCLA2, SEMA6B, CADM3, FOXN3, ARL6IP1, ALDH3A2, COL12A1, SERINC2, KIF20A, CRISP3, NQO1, SLC46A3, TNFAIP2, ARHGAP29

Decreased expression (100):
- SULT1B1 (sulfotransferase family 1B member 1)
- OASL (2'-5'-oligoadenylate synthetase like)
- BCAR3 (BCAR3 adaptor protein, NSP family member)
- AKAP12 (A-kinase anchoring protein 12)
- FOXA2 (forkhead box A2)
- TNC (tenascin C)
- CA9 (carbonic anhydrase 9)
- GNAO1 (G protein subunit alpha o1)
- CA12 (carbonic anhydrase 12)
- DIO2 (iodothyronine deiodinase 2)
- DBN1 (drebrin 1)
- VCL (vinculin)
- EFNB2 (ephrin B2)
- TENM3 (teneurin transmembrane protein 3)
- ADAMTS12 (ADAM metallopeptidase with thrombospondin type 1 motif 12)
- MAGEC2 (MAGE family member C2)
- PTPRF (protein tyrosine phosphatase receptor type F)
- PTPRC (protein tyrosine phosphatase receptor type C)
- IFIT3 (interferon induced protein with tetratricopeptide repeats 3)
- KRT81 (keratin 81)
- SLC2A3 (solute carrier family 2 member 3)
- IL7R (interleukin 7 receptor)
- CP (ceruloplasmin)
- SAA1 (serum amyloid A1)
- SLC12A8 (solute carrier family 12 member 8)
- RUNX2 (RUNX family transcription factor 2)
- ERRFI1 (ERBB receptor feedback inhibitor 1)
- TLR4 (toll like receptor 4)
- KCNAB2 (potassium voltage-gated channel subfamily A regulatory beta subunit 2)
- COL6A3 (collagen type VI alpha 3 chain)
- VCAN (versican)
- COL1A1 (collagen type I alpha 1 chain)
- SLC25A16 (solute carrier family 25 member 16)
- IFIT2 (interferon induced protein with tetratricopeptide repeats 2)
- LOXL2 (lysyl oxidase like 2)
- CDCP1 (CUB domain containing protein 1)
- ARMCX1 (armadillo repeat containing X-linked 1)
- IGFBP4 (insulin like growth factor binding protein 4)
- SLC7A2 (solute carrier family 7 member 2)
- SLC7A5 (solute carrier family 7 member 5)
- PLOD2 (procollagen-lysine,2-oxoglutarate 5-dioxygenase 2)
- F2R (coagulation factor II thrombin receptor)
- AKR1B1 (aldo-keto reductase family 1 member B)
- IL33R (interleukin 33 receptor)
- CPA4 (carboxypeptidase A4)
- EDIL3 (EGF like and discoidin domains 3)
- CCNA2 (cyclin A2)
- GALNT14 (polypeptide N-acetylgalactosaminyltransferase 14)
- TAGLN (transgelin)
- TGM2 (transglutaminase 2)
- ADRA1D (adrenoceptor alpha 1D)
- BEX1 (brain expressed X-linked 1)
- DMKN (dermokine)
- CNTN1 (contactin 1)
- PCDH7 (protocadherin 7)
- HMGA1 (high mobility group AT-hook 1)
- KCNG1 (potassium voltage-gated channel modifier subfamily G member 1)
- KIFC3 (kinesin family member C3)
- CADM1 (cell adhesion molecule 1)
- KRT80 (keratin 80)
- SLIT2 (slit guidance ligand 2)
- EGR1 (early growth response 1)
- CREB3L1 (cAMP responsive element binding protein 3 like 1)
- BACE2 (beta-secretase 2)
- ISG15 (ISG15 ubiquitin like modifier)
- TENM2 (teneurin transmembrane protein 2)
- GJA1 (gap junction protein alpha 1)
- GPRC5A (G protein-coupled receptor class C group 5 member A)
- ARHGAP23 (Rho GTPase activating protein 23)
- MYO1B (myosin IB)
- TGFB1 (transforming growth factor beta 1)
- ERCC6 (ERCC excision repair 6, chromatin remodeling factor)
- DNER (delta/notch like EGF repeat containing)
- ADARB1 (adenosine deaminase RNA specific B1)
- FHL2 (four and a half LIM domains 2)
- NEBL (nebulette)
- IFIT1 (interferon induced protein with tetratricopeptide repeats 1)
- KLK2 (kallikrein related peptidase 2)
- IGF1R (insulin like growth factor 1 receptor)
- DNM1 (dynamin 1)
- CPED1 (cadherin like and PC-esterase domain containing 1)
- TMEM156 (transmembrane protein 156)
- ELFN2 (extracellular leucine rich repeat and fibronectin type III domain containing 2)
- FGFR1 (fibroblast growth factor receptor 1)
- STING1 (stimulator of interferon response cGAMP interactor 1)
- TP53I11 (tumor protein p53 inducible protein 11)
- KCTD12 (potassium channel tetramerization domain containing 12)
- MTUS1 (microtubule associated scaffold protein 1)
- DUSP5 (dual specificity phosphatase 5)
- C12orf75 (chromosome 12 open reading frame 75)
- TXNRD2 (thioredoxin reductase 2)
- EGLN3 (egl-9 family hypoxia inducible factor 3)
- CPE (carboxypeptidase E)
- BASP1 (brain abundant membrane attached signal protein 1)
- SYT11 (synaptotagmin 11)
- NNMT (nicotinamide N-methyltransferase)
- CPPED1 (calcineurin like phosphoesterase domain containing 1)
- MMP16 (matrix metallopeptidase 16)
- CRADD (CARD and death domain containing adaptor protein)
- TNS4 (tensin 4)
